IL7
Homo sapiens, Harmonizome dataset LINCS L1000 CMAP CRISPR Knockout Consensus Signatures

interleukin 7. The protein encoded by this gene is a cytokine important for B and T cell development. This cytokine and the hepatocyte growth factor (HGF) form a heterodimer that functions as a pre-pro-B cell growth-stimulating factor. This cytokine is found to be a cofactor for V(D)J rearrangement of the T cell receptor beta (TCRB) during early T cell development. This cytokine can be produced locally by intestinal epithelial and epithelial goblet cells, and may serve as a regulatory factor for intestinal mucosal lymphocytes. Knockout studies in mice suggested that this cytokine plays an essential role in lymphoid cell survival. Alternative splicing results in multiple transcript variants encoding distinct isoforms. Additional splice variants have been described but their presence in normal tissues has not been confirmed.[provided by RefSeq, Dec 2010] (NCBI Entrez Gene Database, 3574)

Link: https://ncbi.nlm.nih.gov/gene/3574
Set type: gene perturbation
Association: gene-gene associations by differential expression of gene A following perturbation of gene B
Measurement: gene expression by L1000 assay

Increased expression (249):
RPS4Y1, EIF1AY, KDM5D, APOD, SLC3A1, LRRC15, AKR7A2, CPB1, MMP1, GAPDH, COMP, FXYD2, EEF1A2, DEGS1, PDGFRL, HOXC6, CYP1B1, DDX3Y, ARHGEF10, TM4SF4, ASPN, INSIG1, ELN, LGR4, REG1B,
SRC, TOX3, HADHA, FASN, RNASE1, RAPSN, THAP9-AS1, MCOLN1, TPSAB1, COL3A1, WASHC4, PDGFRA, MAD2L1, SFRP4, GGCT, TEX30, CCNB2, PAXIP1, TSPAN4, SPARCL1, CXCL14, TAGLN, NUP54, SLC37A4, COL1A2,
VCAM1, NUDT9, COL4A3, KAZN, ARNT2, FOXM1, TIMP3, ADH1B, SMTN, AURKB, ISYNA1, ICAM2, INSM1, TFF3, NSD2, NFATC3, ACADVL, FGFR3, CIT, COL14A1, SAMSN1, EHHADH, KIF20A, POLG2, AKAP8,
CCL19, MFAP2, LEPR, CALML5, GLOD4, PDLIM5, COL6A2, FBLN1, SRD5A1, DPT, ADIPOQ, NVL, LBR, TARDBP, FBLN2, HELLS, PTPN13, GLS, PHTF2, LSM5, APOBEC3B, ESPL1, MELK, FRZB, YKT6,
NOTCH1, HMG20B, NAA40, E2F8, TRAPPC4, OXA1L, HSD17B2, TENT4A, KCNK5, RPL10, SYNGR3, GSE1, HIP1R, PROM1, CROCCP2, THY1, C2CD5, SDC1, CIDEA, BGN, CYP26B1, ADGRG6, IMPA2, CDC25B, IGFBP4,
CBR4, PKD1, MTCL1, LY6E, CXCL12, SKIC2, FEN1, CEP15, RBBP8, LAMA5, CRY1, DPYSL2, RAD51AP1, MACROD1, CRIM1, SKP2, POLR2L, SPC25, DBF4, PMP22, BRCA1, SPRED2, HNRNPH3, NETO2, SHMT2,
COX8A, GUSB, CRIP2, HOXC10, EML3, NCAPD3, PIMREG, GCG, ACAT1, MYBL1, PRKAR2B, CDT1, MCM7, RPA3, GTSE1, RTN3, AEBP1, RPIA, REG3A, ELOVL6, IGFBP1, BEX1, USP9Y, VARS1, DDX39A,
TOP2A, PRC1, G3BP1, CUTC, PPP1R3C, FXYD6, STK26, MCM5, KIF11, AKR7A3, EREG, KRT14, HAUS3, CCNF, C14orf132, CCL21, NUDT1, ENOPH1, REC8, HMGB3, CAD, XYLT1, PPM1B, COL10A1, VPS13A,
DNA2, RASGRP2, TMEM106C, CBX3, TYRP1, MGLL, EAF2, POLE2, MATN2, DLGAP5, IQCE, LGR5, PDGFRB, FASTKD3, CPA2, CTSD, MCM2, SHISAL1, E2F2, MOK, ERLIN1, MMRN1, TECR, DDR2, CENPB,
NPY1R, METTL17, CENPM, CTNND1, FGFR1, H2AZ1, TIMM9, SEPTIN10, TIMM17B, RPA1, PRKY, PSPH, FST, TMPRSS4, FADS1, MCM6, ANP32E, CENPU, COMMD8, SHLD2, VKORC1, MYB, CDC7, THOC6

Decreased expression (248):
RNF167, CXCL8, GNAS, TNFSF10, SERPINA1, CA2, TGFBI, SLPI, EIF2S3, S100A2, CCL20, CDKN1A, IL6ST, MAL, STOM, BTG2, GPRC5A, XIC, ADAM10, TNFAIP3, SSBP2, WFDC2, COG7, RELB, AGPS,
CTSS, PMAIP1, EIF5A, MCL1, WIF1, TPM4, ZMAT3, KLF9, KRT18, ANXA1, ABLIM1, ISG20, JUNB, NEBL, CFI, SLC7A11, ELL2, STXBP2, KLK10, SPRR3, CNTN1, TRAM1, AK4, LTF, IRF1,
H2AC6, TACSTD2, OPHN1, GBP2, PRAME, LGALS13, SCNN1A, IFI27, TSPAN31, RNASET2, PAK1, AKAP12, ALCAM, DHRS2, TRIM22, CX3CR1, H2BC5, LAMP3, GPM6B, CD55, IFI16, MAGEA3, MXI1, CTTN, TARBP1,
MKNK2, GNA13, GLIPR1, YIPF5, ASAP1, MVP, EDN3, SMC1A, CEACAM1, ERAP2, CFB, PLBD1, ITPKB, CTSC, AUTS2, CES1, SOX4, CRK, AQP3, PLAUR, DEFB1, ALOX5, FHL2, GASK1B, POLDIP2,
NIBAN1, SORD, LGALS3BP, HIPK3, SLC12A2, ATP6V1D, CXCL2, REEP5, NCAM1, KLHL24, CTNNB1, H1-2, CDC42SE1, SAT1, FRMD4B, FAXDC2, DNAJB2, RALB, MAX, PLIN3, FYB1, RETREG1, SELL, HSPD1, CPM,
NRN1, ZKSCAN1, KCNJ2, GDE1, PTGS2, LBH, PEG3, MNDA, ERGIC2, HEATR1, EGLN1, KLF4, CYBB, DIO2, RBMS1, CXCL1, ABHD5, KPNA4, EXOC5, TLR4, NPIPB3, FXYD3, LCN2, TSPAN1, ENC1,
NCF2, ARL6IP5, TREM1, ARHGEF3, ME2, ITM2C, PELI2, KRT7, SSR3, KLK11, CSTA, FOSB, FBN2, LITAF, C21orf91, PRSS23, CD53, SEMA3A, PIK3IP1, SERPINA3, PMEPA1, CXADR, OSTF1, XAF1, FKBP5,
ID3, EIF5, ATF3, P4HA2, FRS2, ZDHHC6, APOL1, SERPINA5, ERP44, PHACTR4, PTPRG, CCL14, MBOAT7, AKR1C3, KYNU, SAMD9, STIMATE, HP, SERPINB1, IL17RA, BTG3, ALOX5AP, ETHE1, PTBP3, TMEM59,
H2BC12, YBX3, DLST, ROBO1, OAS2, PRKCH, BCL3, ALDH1A3, SP140L, ZNF91, FNDC3B, GLTP, IRS2, UBE2H, CD59, CAPN3, HACD3, SCARB2, GIMAP4, RAB11FIP1, ARHGEF6, HOMER1, GRAMD2B, JUN, HACD1,
TCIM, ADAM19, ITGAM, PPME1, FZD3, CTSB, FCGR2A, YIPF6, TENT5A, SLC6A14, C3, TSPAN5, REL, SULT1A1, MPHOSPH8, PITX1, GPX1, MAGEA12, CH25H, GDI2, CSRP3, DEFB4A, PLEK2
